# palbociclib_COLO 205

Organism: Homo sapiens
Source: Harmonizome dataset Tahoe Therapeutics Tahoe 100M Perturbation Atlas
Set type: drug perturbation
Association: gene-drug perturbation associations by differential expression of gene following drug perturbation
Measurement: gene expression by RNA-seq

palbociclib perturbation in COLO 205 cell line (Tahoe Therapeutics)

Increased expression (100):
- LMO7 (LIM domain 7)
- INTS6 (integrator complex subunit 6)
- SPTBN1 (spectrin beta, non-erythrocytic 1)
- DNAJC15 (DnaJ heat shock protein family (Hsp40) member C15)
- MBNL2 (muscleblind like splicing regulator 2)
- SMAD3 (SMAD family member 3)
- ANXA2 (annexin A2)
- MYO1E (myosin IE)
- LRCH1 (leucine rich repeats and calponin homology domain containing 1)
- CYP3A5 (cytochrome P450 family 3 subfamily A member 5)
- ERN1 (endoplasmic reticulum to nucleus signaling 1)
- AKAP13 (A-kinase anchoring protein 13)
- EZR (ezrin)
- ZSWIM6 (zinc finger SWIM-type containing 6)
- PLSCR2 (phospholipid scramblase 2)
- MGAT5 (alpha-1,6-mannosylglycoprotein 6-beta-N-acetylglucosaminyltransferase)
- SHB (SH2 domain containing adaptor protein B)
- DNAJC3 (DnaJ heat shock protein family (Hsp40) member C3)
- RNF213 (ring finger protein 213)
- LCN2 (lipocalin 2)
- BTBD9 (BTB domain containing 9)
- EFNB2 (ephrin B2)
- EXT1 (exostosin glycosyltransferase 1)
- ATXN1 (ataxin 1)
- SLC2A1 (solute carrier family 2 member 1)
- MCU (mitochondrial calcium uniporter)
- SRRM2 (serine/arginine repetitive matrix 2)
- VMP1 (vacuole membrane protein 1)
- EPS8 (EGFR pathway substrate 8, signaling adaptor)
- DSCAM (DS cell adhesion molecule)
- MACC1 (MET transcriptional regulator MACC1)
- ELOF1 (elongation factor 1)
- LPP (LIM domain containing preferred translocation partner in lipoma)
- CATSPERB (catsper channel auxiliary subunit beta)
- YAP1 (Yes1 associated transcriptional regulator)
- AFF1 (ALF transcription elongation factor 1)
- FNDC3B (fibronectin type III domain containing 3B)
- RUNX1 (RUNX family transcription factor 1)
- SIPA1L2 (signal induced proliferation associated 1 like 2)
- HIVEP2 (HIVEP zinc finger 2)
- TRIM2 (tripartite motif containing 2)
- TJP1 (tight junction protein 1)
- TUFT1 (tuftelin 1)
- DUSP10 (dual specificity phosphatase 10)
- STK24 (serine/threonine kinase 24)
- MYO5B (myosin VB)
- ANKRD10 (ankyrin repeat domain 10)
- FOSB (FosB proto-oncogene, AP-1 transcription factor subunit)
- FHIP1A (FHF complex subunit HOOK interacting protein 1A)
- SEMA4A (semaphorin 4A)
- TNFRSF21 (TNF receptor superfamily member 21)
- KYNU (kynureninase)
- SEPTIN9 (septin 9)
- UBE2H (ubiquitin conjugating enzyme E2 H)
- IRF1 (interferon regulatory factor 1)
- TRIB1 (tribbles pseudokinase 1)
- GCLC (glutamate-cysteine ligase catalytic subunit)
- VCL (vinculin)
- MUC13 (mucin 13, cell surface associated)
- SERINC5 (serine incorporator 5)
- PPP1R15A (protein phosphatase 1 regulatory subunit 15A)
- CTNNA1 (catenin alpha 1)
- TOX3 (TOX high mobility group box family member 3)
- PDLIM5 (PDZ and LIM domain 5)
- NEBL (nebulette)
- ANXA1 (annexin A1)
- SIK3 (SIK family kinase 3)
- HKDC1 (hexokinase domain containing 1)
- ENOX1 (ecto-NOX disulfide-thiol exchanger 1)
- NFKBIZ (NFKB inhibitor zeta)
- PDZD8 (PDZ domain containing 8)
- CEMIP2 (cell migration inducing hyaluronidase 2)
- DPP4 (dipeptidyl peptidase 4)
- ATOSA (atos homolog A)
- CRIM1 (cysteine rich transmembrane BMP regulator 1)
- TLE4 (TLE family member 4, transcriptional corepressor)
- KIAA1217 (KIAA1217)
- SEC61A1 (SEC61 translocon subunit alpha 1)
- RFX2 (regulatory factor X2)
- PMM2 (phosphomannomutase 2)
- GOLGB1 (golgin B1)
- ATF6 (activating transcription factor 6)
- P4HB (prolyl 4-hydroxylase subunit beta)
- EEIG1 (estrogen-induced osteoclastogenesis regulator 1)
- SLC22A23 (solute carrier family 22 member 23)
- GPRC5A (G protein-coupled receptor class C group 5 member A)
- C3orf52 (chromosome 3 open reading frame 52)
- NABP1 (nucleic acid binding protein 1)
- TNFRSF10B (TNF receptor superfamily member 10b)
- GULP1 (GULP PTB domain containing engulfment adaptor 1)
- FZR1 (fizzy and cell division cycle 20 related 1)
- ATF3 (activating transcription factor 3)
- CYSTM1 (cysteine rich transmembrane module containing 1)
- OAS3 (2'-5'-oligoadenylate synthetase 3)
- USP9X (ubiquitin specific peptidase 9 X-linked)
- N4BP2L2 (NEDD4 binding protein 2 like 2)
- RFX3 (regulatory factor X3)
- ABTB2 (ankyrin repeat and BTB domain containing 2)
- COG6 (component of oligomeric golgi complex 6)
- NCKAP5 (NCK associated protein 5)

Decreased expression (100):
- PTMA (prothymosin alpha)
- ZMYND8 (zinc finger MYND-type containing 8)
- TPT1 (tumor protein, translationally-controlled 1)
- B2M (beta-2-microglobulin)
- CHST11 (carbohydrate sulfotransferase 11)
- LYZ (lysozyme)
- NPSR1 (neuropeptide S receptor 1)
- STAT1 (signal transducer and activator of transcription 1)
- SCD (stearoyl-CoA desaturase)
- PARP14 (poly(ADP-ribose) polymerase family member 14)
- LOC102724023 (glutamine amidotransferase class 1 domain containing 3B)
- RPS6 (ribosomal protein S6)
- S100A6 (S100 calcium binding protein A6)
- HSP90AA1 (heat shock protein 90 alpha family class A member 1)
- SLC38A1 (solute carrier family 38 member 1)
- RPL7L1 (ribosomal protein L7 like 1)
- EIF2AK2 (eukaryotic translation initiation factor 2 alpha kinase 2)
- ABCA1 (ATP binding cassette subfamily A member 1)
- HMGB1 (high mobility group box 1)
- SSH2 (slingshot protein phosphatase 2)
- XAF1 (XIAP associated factor 1)
- IFI6 (interferon alpha inducible protein 6)
- GAPDH (glyceraldehyde-3-phosphate dehydrogenase)
- DIAPH3 (diaphanous related formin 3)
- NT5C3A (5'-nucleotidase, cytosolic IIIA)
- KPNB1 (karyopherin subunit beta 1)
- GCC2 (GRIP and coiled-coil domain containing 2)
- RPL35A (ribosomal protein L35a)
- PTGR1 (prostaglandin reductase 1)
- PLA2G2A (phospholipase A2 group IIA)
- RHOBTB3 (Rho related BTB domain containing 3)
- EPSTI1 (epithelial stromal interaction 1)
- RPL34 (ribosomal protein L34)
- EPCAM (epithelial cell adhesion molecule)
- TMSB10 (thymosin beta 10)
- BRCA2 (BRCA2 DNA repair associated)
- MKI67 (marker of proliferation Ki-67)
- HSPA5 (heat shock protein family A (Hsp70) member 5)
- VDAC1 (voltage dependent anion channel 1)
- TNS4 (tensin 4)
- PATJ (PATJ crumbs cell polarity complex component)
- SP100 (SP100 nuclear body protein)
- ANXA4 (annexin A4)
- ZKSCAN1 (zinc finger with KRAB and SCAN domains 1)
- DEK (DEK proto-oncogene)
- ITGA1 (integrin subunit alpha 1)
- ATAD2 (ATPase family AAA domain containing 2)
- SMC4 (structural maintenance of chromosomes 4)
- MPHOSPH8 (M-phase phosphoprotein 8)
- TXNRD1 (thioredoxin reductase 1)
- APOL1 (apolipoprotein L1)
- MUC20 (mucin 20, cell surface associated)
- ENO1 (enolase 1)
- TFRC (transferrin receptor)
- ZFP36L1 (ZFP36 like 1 zinc finger CCCH-type)
- NAP1L1 (nucleosome assembly protein 1 like 1)
- RPLP1 (ribosomal protein lateral stalk subunit P1)
- AKR1C2 (aldo-keto reductase family 1 member C2)
- ITGA6 (integrin subunit alpha 6)
- RPS24 (ribosomal protein S24)
- IFIT3 (interferon induced protein with tetratricopeptide repeats 3)
- SPATS2L (spermatogenesis associated serine rich 2 like)
- ABLIM1 (actin binding LIM protein 1)
- MAML2 (mastermind like transcriptional coactivator 2)
- RRM2 (ribonucleotide reductase regulatory subunit M2)
- IGFBP3 (insulin like growth factor binding protein 3)
- NPEPPS (aminopeptidase puromycin sensitive)
- TOP2A (DNA topoisomerase II alpha)
- IER3 (immediate early response 3)
- PARP4 (poly(ADP-ribose) polymerase family member 4)
- YWHAB (tyrosine 3-monooxygenase/tryptophan 5-monooxygenase activation protein beta)
- GLO1 (glyoxalase I)
- NCOR1 (nuclear receptor corepressor 1)
- RPL23 (ribosomal protein L23)
- TPM4 (tropomyosin 4)
- HLA-B (major histocompatibility complex, class I, B)
- PRKDC (protein kinase, DNA-activated, catalytic subunit)
- MCM3 (minichromosome maintenance complex component 3)
- GNAS (GNAS complex locus)
- TRIM56 (tripartite motif containing 56)
- STS (steroid sulfatase)
- CDC42BPA (CDC42 binding protein kinase alpha)
- FTL (ferritin light chain)
- CALM2 (calmodulin 2)
- NUCKS1 (nuclear casein kinase and cyclin dependent kinase substrate 1)
- PMP22 (peripheral myelin protein 22)
- KRT19 (keratin 19)
- MX1 (MX dynamin like GTPase 1)
- ACSL4 (acyl-CoA synthetase long chain family member 4)
- BRI3BP (BRI3 binding protein)
- HSPD1 (heat shock protein family D (Hsp60) member 1)
- RFC3 (replication factor C subunit 3)
- IRF2BP2 (interferon regulatory factor 2 binding protein 2)
- TMEM123 (transmembrane protein 123)
- RPL37A (ribosomal protein L37a)
- BRCA1 (BRCA1 DNA repair associated)
- HLA-E (major histocompatibility complex, class I, E)
- SERBP1 (SERPINE1 mRNA binding protein 1)
- DDX17 (DEAD-box helicase 17)
- RSAD2 (radical S-adenosyl methionine domain containing 2)
